# BRD-K43389698_BMS-387032_HS578T_3_h_3.33_um

Organism: Homo sapiens
Source: Harmonizome dataset LINCS L1000 CMAP Signatures of Differentially Expressed Genes for Small Molecules
Set type: small molecule perturbation
Association: gene-small molecule associations by differential expression of gene following small molecule perturbation
Measurement: gene expression by L1000 assay

Increased expression (65):
1060P11.3, ACOX1, ADAM28, ADIRF, ADK, BANK1, BEX3, CAV2, CDR2L, CEACAM6, CFB, COL10A1, COL3A1, COL6A1, COL6A3, COMP, CRLF1, CTSZ, CXCL13, CXCL5, CYBB, EIF2S3, FOLR1, G0S2, GALNT12,
GNB5, GULP1, HGF, HLA-DMB, HLA-DQA1, ICAM3, IDO1, ITM2A, ITPR3, LAMA5, LIMCH1, LTA4H, LTBP1, LTBP3, MDFIC, MMP9, NMU, NPR3, NUPR1, PAPSS1, PCSK6, PLS3, PRDX3, RAB13, RCN2,
SCNN1A, SDC2, SELENOW, SERPINF1, SFN, SPINT2, STEAP3, SULT1C2, SYNGR2, TFPI2, TGFB1I1, TIMP3, TMEM45A, TMEM47, TUSC3

Decreased expression (152):
ABL1, ADM, ADO, AKAP1, APOLD1, ARHGEF3, ARID5B, ARL4C, ATF3, ATP2B1, ATXN7, AZGP1, BAG5, BAMBI, BHLHE40, CAMK2N1, CCN1, CCNF, CCNL1, CDC25A, CDC25B, CDC42EP4, CDCA4, CDKN1B, CEBPB,
CEBPD, CFLAR, CHIC2, CITED2, CYP1B1, DDIT3, DDIT4, DDX28, DLC1, DLX2, DNAJB1, DUSP1, DUSP5, DUSP6, EDN1, EFNA1, EGR2, EGR3, EIF4A1, EIF5, ETS2, F2RL1, FASTKD5, FBXL12, FBXL14,
FEM1B, FEZ1, FOSL1, FOSL2, FOXG1, FOXO1, FZD7, GADD45A, GADD45B, GATA2, GATA3, GDF15, H2AX, HBEGF, HERPUD1, HES1, HIC2, HMOX1, HOXA1, HOXA10, HOXA5, HSPA1A, ID2, IER2, IER3,
IER5, INSIG1, IRS2, JMJD6, JUN, JUNB, JUND, KAT6A, KDM3A, KLF10, KLF4, KLF6, KRT14, KRT6B, LDLR, LRIG1, MAFB, MAFF, MAT2A, MCL1, MCOLN1, MED13, MED17, MTF2, MYBL1,
MYC, NCOA2, NFIL3, NFKBIA, NOP56, NXT1, OXTR, PHLDA1, PIK3R1, PLPP3, POLR1C, PROM1, PSRC1, PTRH2, PUF60, RBM15, RPL37A, RPP38, RRAS2, RRS1, SAP30, SASH1, SATB2, SCAND1, SERPINB2,
SERTAD2, SGK1, SLC19A2, SLC38A2, SLC5A3, SMAD3, SNCA, SOX9, SPRED2, STC2, SYBU, TBX3, TFAP2A, TFAP2C, TGFBR3, TGIF1, TIMM9, TIPARP, TLE4, TMEM70, TSC22D2, VEGFA, WEE1, XBP1, ZFAND5,
ZFP36, ZFP36L2
